Organism: Homo sapiens
Source: Enrichr library LINCS L1000 Chem Pert
Set type: genes differentially expressed after treatment with a drug or compound
Resource: https://clue.io/

Up-regulated or higher (96):
- ABHD4 (abhydrolase domain containing 4, N-acyl phospholipase B)
- ADCYAP1 (adenylate cyclase activating polypeptide 1)
- ADH5 (alcohol dehydrogenase 5 (class III), chi polypeptide)
- AFF1 (ALF transcription elongation factor 1)
- AK2 (adenylate kinase 2)
- ALPG (alkaline phosphatase, germ cell)
- ALPK3 (alpha kinase 3)
- AP2S1 (adaptor related protein complex 2 subunit sigma 1)
- APEH (acylaminoacyl-peptide hydrolase)
- APOBEC3A (apolipoprotein B mRNA editing enzyme catalytic subunit 3A)
- APOE (apolipoprotein E)
- ARHGAP19 (Rho GTPase activating protein 19)
- ARHGAP22 (Rho GTPase activating protein 22)
- ARHGAP35 (Rho GTPase activating protein 35)
- ART3 (ADP-ribosyltransferase 3 (inactive))
- ASRGL1 (asparaginase and isoaspartyl peptidase 1)
- ATP11A (ATPase phospholipid transporting 11A)
- ATP6V0A1 (ATPase H+ transporting V0 subunit a1)
- ATP6V1E1 (ATPase H+ transporting V1 subunit E1)
- ATXN2L (ataxin 2 like)
- B4GALT4 (beta-1,4-galactosyltransferase 4)
- BTF3P11 (basic transcription factor 3 pseudogene 11)
- C11orf71 (chromosome 11 open reading frame 71)
- C6orf62 (chromosome 6 open reading frame 62)
- CASP1 (caspase 1)
- CBLL1 (Cbl proto-oncogene like 1)
- CBX3 (chromobox 3)
- CCDC59 (coiled-coil domain containing 59)
- CCL25 (C-C motif chemokine ligand 25)
- CCND1 (cyclin D1)
- CFH (complement factor H)
- CLN5 (CLN5 lysosomal BMP synthase)
- CREM (cAMP responsive element modulator)
- CYP1A2 (cytochrome P450 family 1 subfamily A member 2)
- CYP2E1 (cytochrome P450 family 2 subfamily E member 1)
- DICER1 (dicer 1, ribonuclease III)
- DPM2 (dolichyl-phosphate mannosyltransferase subunit 2, regulatory)
- EHD3 (EH domain containing 3)
- ERG (ETS transcription factor ERG)
- FAM120A (family with sequence similarity 120 member A)
- FBLN2 (fibulin 2)
- FBXL12 (F-box and leucine rich repeat protein 12)
- FGA (fibrinogen alpha chain)
- FN1 (fibronectin 1)
- GAPDH (glyceraldehyde-3-phosphate dehydrogenase)
- H3C11 (H3 clustered histone 11)
- HEMK1 (HemK methyltransferase 1, mitochondrial release factors N(5)-glutamine)
- HES1 (hes family bHLH transcription factor 1)
- HHLA1 (HHLA1 neighbor of OC90)
- HNF4G (hepatocyte nuclear factor 4 gamma)
- HNRNPH2 (heterogeneous nuclear ribonucleoprotein H2)
- HSD17B11 (hydroxysteroid 17-beta dehydrogenase 11)
- HSP90B1 (heat shock protein 90 beta family member 1)
- IDUA (alpha-L-iduronidase)
- INVS (inversin)
- IRS4 (insulin receptor substrate 4)
- ITGB3 (integrin subunit beta 3)
- KIF15 (kinesin family member 15)
- KIF18B (kinesin family member 18B)
- KIF1B (kinesin family member 1B)
- KIF5C (kinesin family member 5C)
- KIRREL1 (kirre like nephrin family adhesion molecule 1)
- LOX (lysyl oxidase)
- MAB21L1 (mab-21 like 1)
- ME2 (malic enzyme 2)
- NOS3 (nitric oxide synthase 3)
- NPRL3 (NPR3 like, GATOR1 complex subunit)
- NR4A1 (nuclear receptor subfamily 4 group A member 1)
- PAX4 (paired box 4)
- PHGDH (phosphoglycerate dehydrogenase)
- PNLIPRP2 (pancreatic lipase related protein 2 (gene/pseudogene))
- POU5F1P4 (POU class 5 homeobox 1 pseudogene 4)
- PRCP (prolylcarboxypeptidase)
- PTK2B (protein tyrosine kinase 2 beta)
- PTPRO (protein tyrosine phosphatase receptor type O)
- RAB3GAP1 (RAB3 GTPase activating protein catalytic subunit 1)
- RENBP (renin binding protein)
- RITA1 (RBPJ interacting and tubulin associated 1)
- RNF34 (ring finger protein 34)
- RRP1B (ribosomal RNA processing 1B)
- S100A6 (S100 calcium binding protein A6)
- SLC1A4 (solute carrier family 1 member 4)
- SLC25A4 (solute carrier family 25 member 4)
- SNCA (synuclein alpha)
- STIMATE (STIM activating enhancer)
- TACC2 (transforming acidic coiled-coil containing protein 2)
- TAF4 (TATA-box binding protein associated factor 4)
- TCERG1 (transcription elongation regulator 1)
- TGM3 (transglutaminase 3)
- TMEM161A (transmembrane protein 161A)
- TRIM13 (tripartite motif containing 13)
- UBE2C (ubiquitin conjugating enzyme E2 C)
- UBE3B (ubiquitin protein ligase E3B)
- UBQLN2 (ubiquilin 2)
- ULK2 (unc-51 like autophagy activating kinase 2)
- ZNF586 (zinc finger protein 586)

Down-regulated or lower (88):
ADGRE5, ADM, AGPAT1, ARHGAP33, ASB1, ATP5MJ, B3GALT1, BAD, BCL6, BHLHE40, BNC2, BRD4, BTBD3, CASP2, CASP3, CCDC33, CCDC81, CCHCR1, CD47, CD63, CDKL5, CEP135, CHIC2, CLEC7A, CNIH1,
COL5A1, CSTF1, DAXX, DBN1, DCAF8, DCPS, DEGS1, DENND3, DLGAP1, DNM2, DPF2, EGFR, EIF5A, ENO1, ERP44, ETF1, EYA2, FBRS, FBXO9, FDFT1, FOS, FPGS, GMIP, GNAT1, GUCA2B,
H2AC8, H2BC5, HBB, HROB, IFNA2, INPP1, IPO9, JMJD6, LAMA3, LPCAT4, LPGAT1, LSR, MAPKAPK5, MTCL1, MYL9, NOSIP, OXCT1, PIGH, PIK3C2B, PMS2P3, PPP1R12B, PSME2, PTPN21, RAC2, SLF2,
STAT5B, STMN1, ZDHHC6, ZNF839, ZNF84, ZNRF4, ZP2, ZPBP, ZRSR2, ZSCAN12, ZSCAN16, ZYX, ZZEF1

Gene set: CPC006 NCIH2073 6H-arachidonyl trifluoro-methyl ketone-80.0
